Organism: Mus musculus
Source: Enrichr library RummaGEO DrugPerturbations 2025
Set type: genes differentially expressed after treatment with a drug or compound
Resource: https://rummageo.com/

Up-regulated or higher (18):
Asic2 Batf3 Cav3 Dnah3 Doc2b Eif4e1b Flot1 Fsd1l Gigyf1 Igf2 Ip6k1 Lrrn4cl Meig1 Myadml2 Pi16 Ptch1 Rhobtb1 Zer1

Down-regulated or lower (37):
Adam17, Arpc1a, Arpin, Atp1a1, Atp7b, Bdh1, Btaf1, Cd164, Cenpb, Crabp2, Dph6, Ero1a, Fntb, Gins3, Golga5, Gpr15lg, Gys1, Hcar2, Higd1a, Lpcat3, Mob1b, Mgat2, Naa20, Pde12, Pi15,
Pitpnb, Psmd5, Rab1a, Rnf181, Slurp2, Stard4, Tbcb, Them5, Twf1, Ufsp2, Vav3, Ykt6

Set: GSE207512,GSE207515 1 V 0 ACETYLCYSTEINE MOUSE
Study: GSE207512, GSE207515
